Organism: Homo sapiens
Source: Harmonizome dataset LINCS L1000 CMAP Signatures of Differentially Expressed Genes for Small Molecules
Set type: small molecule perturbation
Association: gene-small molecule associations by differential expression of gene following small molecule perturbation
Measurement: gene expression by L1000 assay

Increased expression (17):
TBC1D1, TRDV3, VAMP8, GAL, HEBP2, CHI3L1, ASS1, CLDN3, EIF5B, PDE8B, MAN2A1, TYMP, CHST2, NELL2, TRD, ABAT, FRZB

Decreased expression (42):
- 1060P11.3
- AKR1B1 (aldo-keto reductase family 1 member B)
- ARMCX1 (armadillo repeat containing X-linked 1)
- ATF1 (activating transcription factor 1)
- CAPN3 (calpain 3)
- CAV1 (caveolin 1)
- CAV2 (caveolin 2)
- CNN3 (calponin 3)
- CSTA (cystatin A)
- DKK1 (dickkopf Wnt signaling pathway inhibitor 1)
- DLD (dihydrolipoamide dehydrogenase)
- EIF4A1 (eukaryotic translation initiation factor 4A1)
- EPB41L2 (erythrocyte membrane protein band 4.1 like 2)
- FADS1 (fatty acid desaturase 1)
- G3BP1 (G3BP stress granule assembly factor 1)
- HLA-DPA1 (major histocompatibility complex, class II, DP alpha 1)
- HPRT1 (hypoxanthine phosphoribosyltransferase 1)
- LGALS3BP (galectin 3 binding protein)
- LHFPL6 (LHFPL tetraspan subfamily member 6)
- LYPLA1 (lysophospholipase 1)
- MARCKS (myristoylated alanine rich protein kinase C substrate)
- MN1 (MN1 proto-oncogene, transcriptional regulator)
- MTUS1 (microtubule associated scaffold protein 1)
- MYH10 (myosin heavy chain 10)
- NRIP1 (nuclear receptor interacting protein 1)
- OPN3 (opsin 3)
- PIK3R1 (phosphoinositide-3-kinase regulatory subunit 1)
- PLLP (plasmolipin)
- POLR2K (RNA polymerase II, I and III subunit K)
- PTGER4 (prostaglandin E receptor 4)
- RBBP4 (RB binding protein 4, chromatin remodeling factor)
- RDX (radixin)
- THBS1 (thrombospondin 1)
- TMEM255A (transmembrane protein 255A)
- TNS1 (tensin 1)
- TNS3 (tensin 3)
- TOP2A (DNA topoisomerase II alpha)
- TRAM1 (translocation associated membrane protein 1)
- TSPYL5 (TSPY like 5)
- UFM1 (ubiquitin fold modifier 1)
- WFDC2 (WAP four-disulfide core domain 2)
- WSB1 (WD repeat and SOCS box containing 1)

Set: BRD-A00993607_Alprenolol hydrochloride_MCF7_6.0_h_10.0_um
